BAZ1A
Homo sapiens, Harmonizome dataset CM4AI KOLF21J CRISPRi Gene Perturbation Atlas

bromodomain adjacent to zinc finger domain, 1A. The BAZ1A gene encodes the accessory subunit of the ATP-dependent chromatin assembly factor (ACF), a member of the ISWI ('imitation switch') family of chromatin remodeling complexes (summarized by Racki et al., 2009 [PubMed 20033039]).[supplied by OMIM, Apr 2010] (NCBI Entrez Gene Database, 11177)

Set type: gene perturbation
Association: gene-gene perturbation associations by differential expression of gene A following perturbation of gene B
Measurement: gene expression by RNA-seq

Increased expression (270):
HRH1, GDNF, SCNN1G, SLC30A4, TNFSF18, DIRAS2, GPR20, RFPL2, BIRC3, TRPV5, SHE, WNT8B, SLC22A13, PAX7, SLC6A18, CD6, TNFRSF13B, SDR9C7, IGFL2, PRICKLE4, PCDHB6, OR2B6, DUSP10, TMEM171, KCNJ2,
MISP, LRRC61, PCDHGA12, ICAM2, NLRP8, IL17B, MYOZ2, OR51I2, KRT40, ANGPTL3, KCTD4, ANXA8, SDSL, ERAP2, TLDC2, RFX6, HBZ, OXT, IL2RA, GRIN2C, AIPL1, LVRN, RTP3, STEAP4, SLC10A5,
OR6J1, IFNE, NTRK2, SPATA31G1, ELOA2, DIPK1C, VXN, CBLIF, TOMT, SMIM38, TMEM275, ANGPTL8, IRAG2, GBP6, AVPR1A, ITPRID1, CHCT1, SPMAP2L, CIMIP2B, DAAM2-AS1, PNMA8C, CFAP97D2, C20orf204, SMIM31, SERTM2,
POU2AF2, CFAP107, GARIN5B, CAPN9, GPR33, DNASE2B, SCRT2, CATSPER1, VSX2, NXPE1, TRIM63, MAGEB3, SLC60A1, PCDHA2, CD300LG, LIPJ, AWAT2, KLRF1, RHCG, SRGN, FMO3, FMO2, ASB5, XKR3, SELL,
PXDC1, ASIC3, CNTFR, CELA2A, PRKAG3, CT55, NIPAL4, CBX8, PSKH2, TRIM50, TRIM55, PCDHGA2, ALOXE3, PRR23A, BCO1, KLK15, UNCX, GOLGA6A, WFDC6, CSTA, CST1, FATE1, KLHL1, CRYBB2, CTAGE4,
NANOGNB, SMIM23, OR10R2, PCP2, ENTPD3, LRRC15, HK3, KCNA2, OTP, CASQ2, PPP1R27, LRRN4, SMPD3, TEX29, FCER1G, GOLGA8H, GOLGA8S, CHST5, POU4F1, C1orf105, ZC3H11D, C8G, ITGB7, RBM24, DLX3,
PRSS38, CTSW, LYPD5, DCN, LGALS14, NKX6-2, CERKL, PTH2, OR14A16, SUN3, PCDHGB2, CD80, RUFY4, SLFN12L, MT1A, MAPK11, NTSR2, MORC1, OR7G2, ACSM4, PLA2G4E, MT1M, ACSM1, MAEL, CCL25,
A3GALT2, TMPRSS15, NGFR, GARIN1A, UQCRB, MOB4, TPM3, SELENOM, THOP1, ITGA5, MEIS2, TLR5, RASAL1, TAB3, ZBTB40, ZDHHC9, NOVA2, ADORA1, DPCD, TMEM14A, HNRNPK, RGS12, APTX, H4C12, GABRB2,
SPINK1, HTR4, TACSTD2, MANSC4, TRPT1, CUL9, UBAP1L, CPSF6, NET1, SERPINB8, CDK5RAP3, LTBP4, ZBTB9, PHF5A, CCDC172, ZMYM5, PEX2, CHP2, KPNA7, ZNF16, ZNF813, MZT2B, POLR3H, IKZF1, SRPX,
COPS3, HSPA12A, CCNDBP1, TULP3, CYFIP1, TSTD1, SOX4, SYDE2, ZNF713, PUM1, BRINP2, APOA1, ADGRL4, PPP3R1, MEGF10, SMG9, SRSF1, DENR, ZNF341, PLXDC1, NOP58, ZNF784, RAB2B, MTMR1, NT5C3A,
MDM2, ZNF34, BRME1, CLEC2D, DPM2, MAP4K1, OMA1, EGFLAM, EXOSC6, RAB37, KLHDC4, NAT10, ZCCHC2, TGFBR2, DCTN6, SLC25A3, BAG1, MRPL23, NDUFA2, RRP15

Decreased expression (129):
- GPR162 (G protein-coupled receptor 162)
- CTSK (cathepsin K)
- KYAT1 (kynurenine aminotransferase 1)
- IL11 (interleukin 11)
- LRRC4 (leucine rich repeat containing 4)
- SUSD5 (sushi domain containing 5)
- ALOX15B (arachidonate 15-lipoxygenase type B)
- PCDHA1 (protocadherin alpha 1)
- ADAMTSL2 (ADAMTS like 2)
- CELA1 (chymotrypsin like elastase 1)
- HES4 (hes family bHLH transcription factor 4)
- ASCL5 (achaete-scute family bHLH transcription factor 5)
- FITM1 (fat storage inducing transmembrane protein 1)
- CLCNKA (chloride voltage-gated channel Ka)
- APOBEC3H (apolipoprotein B mRNA editing enzyme catalytic subunit 3H)
- NWD1 (NACHT and WD repeat domain containing 1)
- FOXN4 (forkhead box N4)
- NOD2 (nucleotide binding oligomerization domain containing 2)
- C11orf87 (chromosome 11 open reading frame 87)
- CCER2 (coiled-coil glutamate rich protein 2)
- CFAP45 (cilia and flagella associated protein 45)
- LEP (leptin)
- NKPD1 (NTPase KAP family P-loop domain containing 1)
- KRTAP5-11 (keratin associated protein 5-11)
- TNFRSF6B (TNF receptor superfamily member 6b)
- MYADML2 (myeloid associated differentiation marker like 2)
- KCNJ10 (potassium inwardly rectifying channel subfamily J member 10)
- PTGER2 (prostaglandin E receptor 2)
- PIK3C2G (phosphatidylinositol-4-phosphate 3-kinase catalytic subunit type 2 gamma)
- CDH22 (cadherin 22)
- GPR75 (G protein-coupled receptor 75)
- NKX3-1 (NK3 homeobox 1)
- ADAM12 (ADAM metallopeptidase domain 12)
- LOC124906010 (uncharacterized LOC124906010)
- SCNN1D (sodium channel epithelial 1 subunit delta)
- ACTL10 (actin like 10)
- PKDREJ (polycystin family receptor for egg jelly)
- NIPSNAP3B (nipsnap homolog 3B)
- MAGED4 (MAGE family member D4)
- PLET1 (placenta expressed transcript 1)
- CALHM2 (calcium homeostasis modulator family member 2)
- SFTPB (surfactant protein B)
- DECR1 (2,4-dienoyl-CoA reductase 1)
- STAC2 (SH3 and cysteine rich domain 2)
- APBA1 (amyloid beta precursor protein binding family A member 1)
- NRXN3 (neurexin 3)
- CIB1 (calcium and integrin binding 1)
- TP53TG5 (TP53 target 5)
- FAM43A (family with sequence similarity 43 member A)
- PEX10 (peroxisomal biogenesis factor 10)
- COP1 (COP1 E3 ubiquitin ligase)
- CCR10 (C-C motif chemokine receptor 10)
- NAPEPLD (N-acyl phosphatidylethanolamine phospholipase D)
- KDM2A (lysine demethylase 2A)
- B3GALNT2 (beta-1,3-N-acetylgalactosaminyltransferase 2)
- LIG4 (DNA ligase 4)
- SPIN4 (spindlin family member 4)
- EXOSC8 (exosome component 8)
- DAAM2 (dishevelled associated activator of morphogenesis 2)
- BCL2L13 (BCL2 like 13)
- C9orf85 (chromosome 9 open reading frame 85)
- LENG9 (leukocyte receptor cluster member 9)
- PROK2 (prokineticin 2)
- ST8SIA6 (ST8 alpha-N-acetyl-neuraminide alpha-2,8-sialyltransferase 6)
- KYAT3 (kynurenine aminotransferase 3)
- H2BC11 (H2B clustered histone 11)
- FAM168A (family with sequence similarity 168 member A)
- IL4I1 (interleukin 4 induced 1)
- AP2A2 (adaptor related protein complex 2 subunit alpha 2)
- ZSCAN22 (zinc finger and SCAN domain containing 22)
- ATP5F1C (ATP synthase F1 subunit gamma)
- PCCA (propionyl-CoA carboxylase subunit alpha)
- ALS2 (alsin Rho guanine nucleotide exchange factor ALS2)
- PPP2R3B (protein phosphatase 2 regulatory subunit B''beta)
- YLPM1 (YLP motif containing 1)
- STIMATE (STIM activating enhancer)
- CTPS1 (CTP synthase 1)
- MAFA (MAF bZIP transcription factor A)
- PLTP (phospholipid transfer protein)
- TMEM229B (transmembrane protein 229B)
- GPR146 (G protein-coupled receptor 146)
- NOXA1 (NADPH oxidase activator 1)
- KCNIP2 (potassium voltage-gated channel interacting protein 2)
- ZNF597 (zinc finger protein 597)
- PP2D1 (protein phosphatase 2C like domain containing 1)
- PWWP3B (PWWP domain containing 3B)
- HCN4 (hyperpolarization activated cyclic nucleotide gated potassium channel 4)
- MAML2 (mastermind like transcriptional coactivator 2)
- TET1 (tet methylcytosine dioxygenase 1)
- CTNNA1 (catenin alpha 1)
- PHACTR2 (phosphatase and actin regulator 2)
- GNG2 (G protein subunit gamma 2)
- ACTA1 (actin alpha 1, skeletal muscle)
- IQCJ (IQ motif containing J)
- B4GALNT4 (beta-1,4-N-acetyl-galactosaminyltransferase 4)
- RPS19BP1 (ribosomal protein S19 binding protein 1)
- BAZ1A (bromodomain adjacent to zinc finger domain 1A)
- NCOA2 (nuclear receptor coactivator 2)
- RASAL2 (RAS protein activator like 2)
- MAGED1 (MAGE family member D1)
- DOCK4 (dedicator of cytokinesis 4)
- ATP5PO (ATP synthase peripheral stalk subunit OSCP)
- PNISR (PNN interacting serine and arginine rich protein)
- GRB14 (growth factor receptor bound protein 14)
- CBLB (Cbl proto-oncogene B)
- C7orf25 (chromosome 7 open reading frame 25)
- ALDOC (aldolase, fructose-bisphosphate C)
- CUL5 (cullin 5)
- ZNF761 (zinc finger protein 761)
- ZMYM3 (zinc finger MYM-type containing 3)
- MED16 (mediator complex subunit 16)
- PELI2 (pellino E3 ubiquitin protein ligase family member 2)
- NDUFB5 (NADH:ubiquinone oxidoreductase subunit B5)
- STEAP1 (STEAP family member 1)
- ARFIP1 (ARF interacting protein 1)
- STOX2 (storkhead box 2)
- GYPC (glycophorin C (Gerbich blood group))
- WDCP (WD repeat and coiled coil containing)
- PIP4K2A (phosphatidylinositol-5-phosphate 4-kinase type 2 alpha)
- CPSF3 (cleavage and polyadenylation specific factor 3)
- ZRANB3 (zinc finger RANBP2-type containing 3)
- TBXAS1 (thromboxane A synthase 1)
- ARHGEF6 (Rac/Cdc42 guanine nucleotide exchange factor 6)
- CENPS (centromere protein S)
- RLIG1 (RNA 5'-phosphate and 3'-OH ligase 1)
- BOC (BOC cell adhesion associated, oncogene regulated)
- LRCH4 (leucine rich repeats and calponin homology domain containing 4)
- STMN2 (stathmin 2)
- RCN2 (reticulocalbin 2)
